Gene set: hif1a 16565084 mcf7 lof human gpl2507 gds2761
Species: Homo sapiens
Database: Enrichr library TF-LOF Expression from GEO
Study: GDS2761
Set type: genes differentially expressed after knockdown, knockout, mutation or overexpression of the named gene
Resource: http://www.ncbi.nlm.nih.gov/geo/

Up-regulated or higher (379):
ABCB6, ABCC3, ABCF2, ABCF3, ABL1, ACO1, ADAP2, AGO2, AMH, ANKRD10, ANKZF1, ARHGEF1, ARHGEF3, ARID3B, ATG9A, B3GNT1, BATF, BNIP3, BOLA1, BPNT2, BSPRY, C17orf58, C2orf42, C5orf22, C8orf33,
CALY, CASP2, CDC50B, CEP250, CEPT1, CGNL1, CLP1, CNDP2, COPA, CORO1A, COXFA4L2, CSK, CSRP2, CTCF, CTDSPL2, CYTH1, DDAH1, DDIT4, DDX41, DERA, DHX40, DKK1, DLX2, DNAJB9, DNAJC8,
DNASE1L2, DNPEP, DPYSL4, DRAM1, EFCAB14, ENO1, ERO1A, ETNK2, EVA1B, F12, FAM216A, FAM222B, FAM3C, FAM8A1, FBXO21, FOXJ2, GALNT2, GAPDH, GDAP2, GI_27480580-S, GI_42657661-S, GI_42661292-S, GI_4503180-S, GI_7661599-S, GI_7662051-S,
GI_7705601-S, GI_7705683-S, GI_7705972-S, GI_7706195-S, GI_8922197-S, GI_8923809-S, GI_9910205-S, GLT8D1, GNOMON: HMM10393, GNOMON: HMM11379, GNOMON: HMM11413, GNOMON: HMM14119, GNOMON: HMM14352, GNOMON: HMM17121, GNOMON: HMM1830, GNOMON: HMM19334, GNOMON: HMM19532, GNOMON: HMM19564, GNOMON: HMM19986, GNOMON: HMM20181, GNOMON: HMM20378, GNOMON: HMM20787, GNOMON: HMM21014, GNOMON: HMM21241, GNOMON: HMM21635,
GNOMON: HMM21833, GNOMON: HMM22134, GNOMON: HMM23106, GNOMON: HMM23286, GNOMON: HMM23731, GNOMON: HMM24083, GNOMON: HMM24105, GNOMON: HMM24346, GNOMON: HMM24421, GNOMON: HMM24785, GNOMON: HMM25187, GNOMON: HMM25375, GNOMON: HMM25868, GNOMON: HMM25951, GNOMON: HMM26911, GNOMON: HMM26913, GNOMON: HMM26969, GNOMON: HMM27121, GNOMON: HMM27155, GNOMON: HMM27178, GNOMON: HMM27182, GNOMON: HMM27283, GNOMON: HMM27465, GNOMON: HMM27709, GNOMON: HMM27977,
GNOMON: HMM28090, GNOMON: HMM28271, GNOMON: HMM29611, GNOMON: HMM30382, GNOMON: HMM30776, GNOMON: HMM30932, GNOMON: HMM31963, GNOMON: HMM32016, GNOMON: HMM32033, GNOMON: HMM32073, GNOMON: HMM32100, GNOMON: HMM32344, GNOMON: HMM32554, GNOMON: HMM32998, GNOMON: HMM34671, GNOMON: HMM35157, GNOMON: HMM35953, GNOMON: HMM36292, GNOMON: HMM36320, GNOMON: HMM36712, GNOMON: HMM36724, GNOMON: HMM36922, GNOMON: HMM37106, GNOMON: HMM3998, GNOMON: HMM5188,
GNOMON: HMM525, GNOMON: HMM5251, GNOMON: HMM708, GNOMON: HMM7207, GOLT1A, GPATCH1, HELZ, HERC3, HIF1AN, HMMR, INHA, INTS8, IQCC, ISOC1, ITFG2, ITGA2, ITGA5, KHDRBS3, KIAA0513, KIAA1549, KIAA2013, KIF15, KIF20A, KIF20B, KRABD4,
LAMC1, LAMC2, LAMP2, LAMTOR1, LCP1, LDOC1, LETM1, LGALS1, LIG3, LILRA2, LMBR1L, LMNB1, LMTK3, LRP1, LRRFIP2, LYAR, M6PR, MAN1B1, MAN2A2, MAP3K14, MAP3K4, MAP3K5, MAPK9, MAPRE1, MARCHF6,
MARK2, METTL5, MORF4L2, MPRIP, MREG, MT1X, MUC1, NDE1, NDUFAF1, NISCH, NOL3, NPTN, NSD2, NSMCE4A, NUSAP1, OAZ3, OCLN, OLFML3, OXSM, P4HA2, PACSIN1, PCDH1, PCNX2, PFKP, PLA2G3,
PLAGL2, PLEKHB2, PLK4, POMGNT1, PPFIA4, PPME1, PRELID2, PUDP, RAB11FIP2, RAB21, RBKS, RBM19, RMC1, RMDN3, RNF113A, RTN4, RUVBL2, SEPTIN2, SET, SGPL1, SIRT4, SLC2A6, SLC48A1, SLC6A8, SMAD3,
SMYD2, SNRNP25, SPAG4, SPIN1, SPRED2, SPRYD3, SSR1, STBD1, STC1, SYDE1, TAF12, TAF9B, TAS2R1, TASP1, TBC1D19, TELO2, TESK1, TGDS, THAP8, TIMM21, TMEM45A, TMEM51, TRAPPC4, TRIT1, TSKU,
TSPAN14, TXNIP, UBE2E2, UGT1A1, UNIGENE: HS.102943, UNIGENE: HS.114074, UNIGENE: HS.116161, UNIGENE: HS.118161, UNIGENE: HS.12253, UNIGENE: HS.134739, UNIGENE: HS.148637, UNIGENE: HS.149751, UNIGENE: HS.157730, UNIGENE: HS.164463, UNIGENE: HS.166518, UNIGENE: HS.187258, UNIGENE: HS.188578, UNIGENE: HS.195315, UNIGENE: HS.197105, UNIGENE: HS.21177, UNIGENE: HS.242878, UNIGENE: HS.243596, UNIGENE: HS.253408, UNIGENE: HS.253720, UNIGENE: HS.25555,
UNIGENE: HS.271510, UNIGENE: HS.279511, UNIGENE: HS.297112, UNIGENE: HS.311977, UNIGENE: HS.313835, UNIGENE: HS.348319, UNIGENE: HS.350550, UNIGENE: HS.356564, UNIGENE: HS.357304, UNIGENE: HS.371609, UNIGENE: HS.400876, UNIGENE: HS.406038, UNIGENE: HS.424237, UNIGENE: HS.424595, UNIGENE: HS.43047, UNIGENE: HS.435904, UNIGENE: HS.436425, UNIGENE: HS.439070, UNIGENE: HS.443837, UNIGENE: HS.459182, UNIGENE: HS.459392, UNIGENE: HS.459617, UNIGENE: HS.460995, UNIGENE: HS.461044, UNIGENE: HS.462418,
UNIGENE: HS.463562, UNIGENE: HS.465573, UNIGENE: HS.466487, UNIGENE: HS.466804, UNIGENE: HS.468772, UNIGENE: HS.468929, UNIGENE: HS.469314, UNIGENE: HS.469992, UNIGENE: HS.472190, UNIGENE: HS.473605, UNIGENE: HS.474300, UNIGENE: HS.474312, UNIGENE: HS.479403, UNIGENE: HS.480308, UNIGENE: HS.485542, UNIGENE: HS.486318, UNIGENE: HS.489279, UNIGENE: HS.491242, UNIGENE: HS.492057, UNIGENE: HS.492485, UNIGENE: HS.492982, UNIGENE: HS.495932, UNIGENE: HS.496195, UNIGENE: HS.496360, UNIGENE: HS.497433,
UNIGENE: HS.497650, UNIGENE: HS.497774, UNIGENE: HS.498355, UNIGENE: HS.501012, UNIGENE: HS.502855, UNIGENE: HS.504040, UNIGENE: HS.504350, UNIGENE: HS.505471, UNIGENE: HS.505869, UNIGENE: HS.505958, UNIGENE: HS.505962, UNIGENE: HS.506221, UNIGENE: HS.507263, UNIGENE: HS.511657, UNIGENE: HS.511705, UNIGENE: HS.513335, UNIGENE: HS.517559, UNIGENE: HS.518857, UNIGENE: HS.523769, UNIGENE: HS.72068, UNIGENE: HS.87752, VCL, WARS1, WDR41, ZCCHC10,
ZNF12, ZNF395, ZNF432, ZNF706
